# RNF2

Organism: Homo sapiens
Source: Harmonizome dataset CM4AI KOLF21J CRISPRi Gene Perturbation Atlas
Set type: gene perturbation
Association: gene-gene perturbation associations by differential expression of gene A following perturbation of gene B
Measurement: gene expression by RNA-seq

ring finger protein 2. Polycomb group (PcG) of proteins form the multiprotein complexes that are important for the transcription repression of various genes involved in development and cell proliferation. The protein encoded by this gene is one of the PcG proteins. It has been shown to interact with, and suppress the activity of, transcription factor CP2 (TFCP2/CP2). Studies of the mouse counterpart suggested the involvement of this gene in the specification of anterior-posterior axis, as well as in cell proliferation in early development. This protein was also found to interact with huntingtin interacting protein 2 (HIP2), an ubiquitin-conjugating enzyme, and possess ubiquitin ligase activity. [provided by RefSeq, Jul 2008] (NCBI Entrez Gene Database, 6045)

Increased expression (238):
PTGS1, GRK7, SHISA3, GABRB2, TLE6, SPMIP7, IL6, ISLR, IL1A, TBX20, KCNA6, ACOT12, IFITM10, PARP10, CD300A, LRRC55, FUT6, MGAM2, SLC13A2, CATIP, POU4F1, PHOX2A, LRRC43, CNR2, SMIM43,
CDKN2B, GNG5B, GJA10, FETUB, MYBPC3, TNFSF15, SLC6A7, TBX18, DDN, PCDHB6, GLYATL1B, LGALS9, CRB1, TREM1, CARD18, SLC6A2, PRRT1B, GABRA4, GAD2, THEMIS, TPPP, MYO1G, TRPC5OS, MUC22, SPINK14,
WNT8B, OR2A5, SHE, ZNF705D, ERVFRD-1, FABP12, KCNE1, EXOC1L, GUCY2F, SLC23A3, SLC10A5, SLC6A18, LAPTM5, OR10H1, LRRC3C, C9, ZAR1, ARMC12, LRRC72, TMEM119, HNF1B, SYT15, SDR16C5, CSAG2, HTR3B,
VSIG2, FOXC1, SLC2A5, PDF, SIM1, TMEM275, TPTE, TCIM, TMPRSS11F, CFHR3, ARHGDIB, TEX13C, RAET1G, MSANTD5, FPR3, RTL9, TMEM229A, RAB41, CBLIF, TBXT, DEPP1, MAG, CKM, SLC22A25, SIM2,
ACER1, LOC102724877, CCL15, NIM1K, OTOP2, NT5C1B, VAX2, IBSP, ALAS2, CMTM5, ZMYND15, PCDHGB5, BCL2L15, TOPAZ1, FZD1, WDFY4, MOS, ANKRD33, RAD51AP2, GRK1, MYLK2, MUC13, HELT, COX7B2, KLK12,
DRD5, TRIM55, PTPN20, PTPN22, MAB21L1, PIP, HMGCS2, WFDC9, COX6A2, ITGAM, BTNL8, C9orf50, EPX, CCNI2, RHAG, NPC1L1, ZPBP, LPO, ASCL2, SERPINB7, HLA-DMB, TEX26, SLC38A11, ANGPTL7, FAM180A,
PPP1R27, TCN1, NKPD1, FUT3, OR13G1, TWIST1, EFCC1, POTEE, FXYD3, LDLRAD1, FGF6, FGF17, CAPSL, TRIML1, CYP2D6, PHYHIPL, ARHGEF25, TMEM269, ACOT6, CHODL, DENR, LAMTOR2, MT1G, UQCC2, WDR76,
MRPL37, BAIAP3, BNIPL, SNRPD1, POP1, NHLRC2, RALBP1, PAQR9, COL10A1, COX7A2L, NOD2, GPR20, SMCHD1, MUC4, DESI2, RIT1, TMEM222, SYN1, TOP3B, GMNN, HTR7, RNF19A, GTF2H3, LPCAT1, PHF19,
TMEM69, PIRT, PTPRQ, PCDHB13, PDE6C, SIX1, BCAS1, HMGB2, DHCR24, IQSEC1, NR6A1, NFIA, UCHL3, LRRC24, CNFN, SLC20A1, CTPS2, P2RY14, MICAL1, ZRANB1, ABCC4, WSCD2, ACTG2, ATP6V1G1, LIMA1,
ADPRHL1, ATP1A2, ABCD3, FUT8, TCF25, RNF167, ZSWIM6, EPC1, SLC1A4, HSD3B7, MT1F, SPATC1L, RPL22

Decreased expression (103):
KLF4 ZNF723 MGARP FBXO32 SNX31 GPNMB ZNF285 SLX1A SLC28A1 KCNJ13 CBFA2T3 MAPK11 HCRT C11orf96 ZNF396 NR4A3 UBE2L5 FIMP1 SLC2A9 ACSL5 SCIMP COX7A1 FAM3D ZNF99 MAP3K7CL
CRIP1 CIMAP1D GTF2A1L NTN5 SYNGR4 EFCAB12 TMPRSS4 ADRA2A ITGB1 TUBB3 SYNC JPH4 PMPCA FBXL7 SCUBE2 UBN1 MROH8 PKD1L1 DPP10 TRAP1 TNNC1 ZNF699 PEX5L RNF2 KMT2D
GRID2 BICDL2 ZNF571 RBM33 SYP WDR77 KIF3C MUC19 VWF USP50 AKR1C1 YWHAQ FOXL2 NPM2 OIP5 EMC9 NCF2 TFPI2 VPS53 PRDX4 SOD2 LRRC4C SLMAP TNFSF11 SLCO1B1
ZNG1B PCP4L1 C1orf159 CDH13 ZNF547 LCN2 COL6A6 PIP4P1 CNPY4 MRPL14 FBXO38 SYPL1 RNF152 PROSER2 ANKRD35 OSBPL10 SNAP23 RPS6KA5 MASP1 TSEN54 IFI35 GLI1 HERPUD2 GRIA1 NIF3L1
SELENOV AASDH SH3BP4
